Silenced gene: KANK1
Species: Homo sapiens
Database: CM4AI KOLF21J CRISPRi Gene Perturbation Atlas, Harmonizome

Up-regulated genes (247):
LMOD3, CCDC13, PTGFR, H3C3, OTUD6A, RPH3A, AGBL4, KIT, COQ8B, PCP4L1, IL5, JOSD2, FBXL22, ANKFY1, CCDC180, NOS2, C22orf31, DNAJC12, MISP, HIVEP3, USF1, OPRL1, FCF1, PLCXD2, ASB10,
MAP1LC3C, FAM110D, CFAP92, COX8C, ADRB1, MORC1, ATXN2, OVCH2, SLC9B1, CMC2, RPUSD2, GJB1, ARL14EPL, DHRS2, LRRC73, OR11H4, NWD2, KIAA1210, CCN5, IGFLR1, CPED1, TECPR1, NCCRP1, SOX18, NALCN,
TDRP, C11orf52, OXT, WDR62, GPR143, GJC2, DEFB108B, SH2D1B, FBN1, TNFSF15, CPHXL, PADI1, ZNF823, NUTM2D, STKLD1, GOLGA6L10, CNTFR, MLC1, MSMB, NECTIN4, OR52E4, CYSLTR1, TENT4A, REEP1, CFAP44,
TSHZ1, HHEX, RAG2, LPIN2, FCMR, WNT2, MYH11, CCDC183, VWA7, MADCAM1, FAM135B, ITPKA, TCIM, ZNF816, OIT3, ZPBP, HIGD1C, SLC37A2, PODN, GBX2, JPT2, EXOC3L4, PLN, KRT86, BIRC2,
MOBP, PDE1B, NABP1, SFXN3, KCNF1, PPP1R27, HYPK, C10orf90, GHRH, MYOM3, GTF3A, SAA4, TMEM278, GJD2, KLHL38, APOBEC4, FGFR3, ATP11A, SLC9A2, GLRA3, VPS37B, CNBD2, GOLGA8N, TMEM35A, P2RY13,
ACVR1C, TMPRSS4, KCNE1, R3HDML, CMTR2, TIAL1, SIRT4, PLP2, OXGR1, SDK2, ZGLP1, LGALS14, FER1L6, KLHL35, TTC22, NGFR, H1-5, P2RX7, SBSPON, CD70, PRRT4, SERF1B, INMT, CD79A, B3GNT9,
SLC5A9, AKR1B15, CFAP157, ASPDH, CD5, TMPRSS11A, ULBP1, EPHA5, PRPF3, RAB6C, ASIC4, DMP1, FAM181B, BRINP2, MRPL34, ETV5, TSHB, PGA5, ZAN, FOXH1, RXYLT1, FBXL17, TAS2R19, TNR, CAP2,
XKR4, MED23, SACK1A, LTB4R2, C5orf58, ITGA11, APOB, IL2RA, SLC13A5, ACTG2, TTLL10, IDI1, CACNG2, ENTPD2, HSD17B1, F2RL3, PYGM, HEMGN, ITGA3, GPR150, TMEM132D, IL9R, VEZF1, AKT2, UBE2B,
PXT1, MYO1A, CYP2C19, ARHGEF33, MYCT1, TBX15, TRIM50, PLB1, GRM6, STYXL2, SLC5A7, PPM1F, EGR2, ATOH8, SLC2A2, PCDHB10, ZC3H12D, ZNF382, LRRC36, POLR3H, NDRG1, RSPH6A, PGM5, BRSK1, CXXC4,
TNMD, USP28, PCDHB11, CNTN6, PCDHB13, SUSD2, HTR3E, TMEM131, NXNL1, LRRC74B, KLRD1, SNX20, FOXP3, SLC22A6, STRC, HAT1, OR7C1, CRYGB, ABLIM3, ACP4, BSND, EMX1
